Organism: Homo sapiens
Source: Enrichr library LINCS L1000 Chem Pert Consensus Sigs
Set type: genes differentially expressed after treatment with a drug or compound
Resource: https://maayanlab.cloud/sigcom-lincs/#/Download

Up-regulated or higher (240):
ABCC1 ABCC4 ABCE1 ABCF1 ABCF2 ADAMDEC1 AIM2 ALG5 ALOX5 ARNT2 ASNS ATF5 BCAT1 BIRC3 BYSL C1QA CA2 CADM1 CAMSAP2 CBS CCDC86 CCL8 CCNA2 CCNB1 CCNE1
CD40 CDC25A CDC6 CDKN1A CEBPG CEMIP CFLAR CHAC1 CHORDC1 CHST2 CKAP4 COL10A1 COL11A1 COL15A1 COL5A1 CSF2RB CSK CTPS1 CTSK CXCL10 CXCL11 CXCL13 CXCL9 CYREN DDX21
DHRS2 DKC1 DNAJA1 DNAJA3 EEF1E1 EGFL6 EIF2S2 EIF3B EIF3J EIF5A ELF4 FABP6 FARSA FASN FGFR2 FGL2 FKBP11 FKBP4 FTSJ1 FXYD3 FZD5 GABRE GBP1 GCH1 GDF15
GEMIN4 GLRX2 GNL3 GPI GPNMB GPR87 GRWD1 GSPT1 HK2 HSPA4 HSPA8 HSPB1 HSPE1 HSPG2 HSPH1 ICAM1 IDH3A IDO1 IFRD2 IL15RA IL1RN IMP4 IRF4 IVNS1ABP JMJD6
JUNB KEAP1 KRT13 KRT16 KRT17 LRP8 LRRC15 LSG1 MAFB MAGEA1 MAGEA12 MAGEA3 MAGEA4 MAGEA6 MAK16 MAPK6 MAPKAPK5 MCM10 MCUR1 MEST METTL1 MICALL1 MMP11 MMP12 MMP9
MNDA MRPS12 MRPS30 MRTO4 MTCL1 MYO1D MYO1E NDUFAF4 NFE2L2 NFE2L3 NOL11 NOL6 NOP16 NXN NXT1 ODC1 PAICS PAK1IP1 PBK PDXK PEA15 PELO PGD PHGDH PIEZO1
PLA2G4A PLXNB2 PLXNC1 PMM2 PMP22 PNO1 POGK POLR2H POLR3K POP7 POU2AF1 PPP2CB PPRC1 PRAME PSAT1 PSMD8 PTPN6 PTRH2 PUM3 PUS7 PWP2 PYCR1 RGS2 RND3 RNF6
ROBO1 RPL10 RPP38 RRM2 RRP15 RRP1B RRP9 RRS1 S100A2 S100A9 SCD SCO2 SFN SGK1 SHC1 SIGMAR1 SIK1 SLAMF7 SLC16A1 SLC20A1 SLC35F2 SLC39A14 SLC3A2 SLC6A8 SLC7A1
SLC7A7 SLCO4A1 SMAD1 SNAI2 SOCS1 SPP1 SPR SRM SRSF7 TAF9 TAP1 TBC1D9 TDO2 TENT4A TFRC TGFBI TMEM177 TNFRSF17 TNS3 TPD52 TPM4 TPST2 TRIB3 TRIM27 TSEN2
TSR1 TTLL12 TUBG1 TYMP UCK2 UMPS VEGFA WDR12 WDR3 XPOT YAP1 ZBTB35 ZNF146 ZNF232 ZNF593

Down-regulated or lower (244):
ABAT, ABCA8, ACTA2, ACTC1, ADAM28, ADD3, ADGRL2, ADH1B, AGT, AGTPBP1, AGTR1, AHR, AK1, AKAP7, ALDH6A1, AMT, AOX1, APLP2, APOD, AQP1, AREG, ARHGAP29, ARL6IP1, ARMCX2, ASCL1,
ASRGL1, ATP1A2, ATP1B2, ATP8A1, BAALC, BBOX1, BDH2, BEX1, BLCAP, BNIP3L, BSPRY, C7, CALCA, CAMLG, CBLB, CCN2, CCNG2, CD302, CD81, CDH2, CDK19, CDKN1B, CDO1, CEACAM5, CEP70,
CES1, CHPT1, CHRDL1, CLDN10, CLEC11A, CLPX, COPS7A, COQ8A, COX4I1, CPM, CPS1, CRABP1, CRYAB, CTSG, CXCL12, CXCR4, CYBA, DAAM1, DMD, DNMBP, DZIP1, EEF1D, EFHD1, EIF3F, EPS8,
ERLIN2, F2R, FABP7, FAXDC2, FBLN5, FCGBP, FHL1, FMO2, FN1, FOXO4, GABARAPL1, GABRP, GATM, GLIPR1, GLRX, GNAL, GOLGA8H, GPM6A, GPRC5B, GPX3, GRB14, GULP1, GYPC, HBB, HBP1,
HGF, HNRNPH2, HOPX, HSD17B11, HSDL2, ID4, IFI27, IGFBP2, IGFBP4, IGFBP5, IGFBP6, IL17RB, IMPA2, ING4, JMJD1C, KCNJ16, KRCC1, LAMP5, LDB2, LGALS3, LRRC17, LRRN3, LY86, LZTFL1, MAOB,
MATN2, MGLL, MGP, MLF1, MOAP1, MPDZ, MPPED2, MT1E, MT1F, MT1H, MT1HL1, MT1X, MTMR11, MYL12B, NCAN, NDRG2, NFASC, NFIB, NME5, NOP53, NPC2, NR1D2, NR2F1, NR2F2, NRIP3,
NT5C2, OARD1, OGA, OLFM1, PADI2, PAMR1, PAPSS2, PBX1, PCYOX1, PDCD4, PDGFD, PDGFRA, PDLIM3, PDZK1, PEG10, PEG3, PELI2, PFDN5, PIK3C3, PKIA, PLEKHA5, PLPP1, PLSCR4, PNISR, PNMA2,
PNRC1, PODXL, PPM1B, PRAF2, PROM1, PTN, PTPRN2, PTTG1, PTX3, PUF60, RAB40B, RARRES1, RASA4, RB1CC1, RBP1, RGS4, RGS5, RPS4Y1, RSRP1, SCGB2A1, SCRG1, SELENOP, SERPINA3, SERPINB1, SFRP1,
SLC15A2, SLC16A4, SLC22A4, SLC4A4, SNX1, SOBP, SORBS2, SOX11, SPA17, SPAG16, SPARC, SPATA7, SPINK2, SRPX, SRSF5, ST3GAL5, SYF2, SYNM, TAGLN, TCN1, TCTA, TEK, TENT5A, TFF1, TFF3,
TFPI, TFPI2, THBS4, TIMP4, TMEM255A, TMT1A, TSPAN7, TTC39A, TUBA1A, TXNIP, UCHL1, VAMP1, WASHC4, WDTC1, WWTR1, XYLT1, YPEL1, YPEL5, ZBTB18

Gene list: Mps1-IN-1
